Organism: Homo sapiens
Source: Harmonizome dataset Carcinogenome Chemical Perturbation Carcinogenicity Signatures
Set type: small molecule perturbation
Association: gene-small molecule perturbation associations by differential expression of gene following small molecule perturbation
Measurement: gene expression by L1000 assay

Increased expression (119):
PRKCH, PECR, JADE2, STK10, FASTKD5, RALB, IQGAP1, DCUN1D4, DDX10, PLEKHJ1, BIRC2, CHN1, GLRX, BNC2, BAD, KLHL9, TRAP1, B3GNT2, CREG1, COL11A1, P2RY2, CDK4, TSPAN7, MDN1, RSU1,
PCBD1, PPM1F, P2RX4, CORO1C, ENOPH1, AKT1, BCS1L, ACBD3, SYNGAP1, HMGA2, BID, AGPS, RCHY1, ABT1, UCK2, ABHD17A, AHCTF1, GRAMD1B, FOXJ2, SLC25A46, PJA2, GPHN, FHOD1, CRYZ, UBQLN2,
UBE2E3, ATXN1, FAM168B, DNAJC4, ANAPC15, ZRSR2, MGA, RAB17, ANKRD17, PDLIM1, PALMD, NUP54, ICAM3, ZDHHC6, BTK, SLC75A1, CTSL, BCL2L2, SERPINB2, FAH, DUSP11, TAB2, PLS1, TRAF1, DNAJC13,
GSR, CRELD2, GZMH, UVRAG, PCCB, SUPT16H, PALS1, GIGYF2, CDCA4, THAP11, CDK2, KAT7, ATP6V1A, TMEM230, RNF38, EAPP, SDF2L1, PIK3R4, CENPB, EDN1, PSMD2, SEPHS1, PRPF39, CAPN3, NEDD8,
ENO2, BMP4, CENPT, NRDC, OGDHL, NUP93, BMAL2, GCSH, STX10, IKZF5, ASDURF, C5, B4GALT3, TCERG1, UBA6, SERTAD2, ATAD2B, SYTL3, LETM1

Decreased expression (342):
CCDC86, CNDP2, CD58, CCNB2, GNAS, GRWD1, GDF15, SMARCD2, MAPK13, DDB2, PDHX, NPDC1, NAT10, EXD3, ZNF274, DRD1, ALX3, LIM2, BPHL, GLRB, CD72, ZBTB16, RNLS, REM1, TCL1A,
ADGRF1, CD52, TLX1, MSI1, ACP2, KCTD17, PXDC1, EXT1, CPLX3, PLOD3, TSG101, RGS7, ACAA1, CEP72, GTF2H1, SBSPON, CCNDBP1, TCP11, CDC42, TEX10, DCAF13, SLITRK2, ZPBP, DDX42, CD38,
CYP11B2, BRD9, NPY1R, VPREB3, GRIK4, MAP1LC3C, CXCR4, CRYGB, APIP, ITGA8, SCRG1, CCL24, IQCC, DNAJC24, NMBR, TSEN2, KRT3, APOA4, TNMD, IFNW1, CCT6B, SLC50A1, PHF7, TUT1, MUC13,
HTR6, RAB23, MRTO4, HOXD11, PLAC1, KRT20, RRH, CNPY4, SYP, CXXC4, ACYP2, PTPRC, LHFPL6, CCN6, SAMD14, S100A5, UBE2E1, BAX, GFER, SOD3, RAPGEF1, IGLL1, XRCC3, MKRN3, HSPB7,
MGP, RAVER2, HSF2BP, SHCBP1L, CHRNA2, GFAP, PPP2R5E, COXFA4, PCP4, SGSH, BRINP1, HUNK, SNX6, RSPH10B2, GPR45, DNAJC12, GCNT4, DYRK1B, SMCP, PGK2, CCDC106, LTB, HID1, CSTPP1, PTGDR2,
MAP9, OSGIN1, P3H4, GJA8, AIPL1, GRIA1, CCT8L2, ADAM30, KCNA10, COL4A6, EN1, MUC3B, HPCAL4, RAP1B, POLR3C, MEP1B, FAAP24, ZNF385D, RIC8A, GALNT15, FKBP6, PDHA2, CACNA1C, PACSIN1, TMC6,
CD81, ADGRB2, PSMD7, VAX2, LMOD1, CRB1, SPOCK1, MAGEL2, ADGRL3, DAZL, TEX14, BORCS8, MMP27, THNSL1, DYNC2I1, MNAT1, GRM6, EMC10, TSPAN4, SPINK4, EXOC6B, ABCC3, RETREG3, UNC13A, NABP2,
DYNC2LI1, CDHR2, CELSR3, TEAD3, IFT140, PDYN, COLEC10, DOCK3, CAB39L, ZNF248, BMP3, PRPF19, DDIT4, GK2, MAGEB4, SCAND1, GRIK1, SRPK3, RRAS, OR10H2, ACOT9, PHF21A, HTR3B, HEMK2, AP3B2,
CYP2A13, POU3F2, CCND3, SLC1A2, TMEM100, DPF3, PRMT3, NGB, ZNF573, SLC24A1, HNF1B, SYN1, CNTN6, IFNA1, COG2, NSG2, VPS50, OTUD3, ISG20, S100A3, SMARCC2, ZNF646, ZNF696, NLGN1, PRKACG,
ETV1, IL25, GML, ABCB9, EPS8L2, MCM3, IL22, GUCA1ANB-GUCA1A, FBXO40, COLGALT2, SLC28A1, GRM5, DDO, GNL1, NPY5R, WBP2, LIPE, TENM1, HTR2C, EIF2S2, CYTIP, ZNF226, NGF, DMRT1, ONECUT1,
VCY1B, POMT1, RAG1, OTOR, GAREM1, CHRNG, FGFR1, SLC29A2, UBQLN3, RAB4A, STON1-GTF2A1L, PIK3C2A, GLB1, NECAB2, EPN2, PIGT, ADCYAP1, CCR6, ARHGEF2, IFT81, CCL16, KCND2, TEX13A, PAMR1, WASHC3,
NECTIN2, ABHD2, TAS2R16, EGLN2, HMHB1, BCL7A, APOBEC1, DHDDS, LACTB2, MEOX1, MTNR1B, FANCF, GPR6, SDC2, P2RX3, LRP5, OTULINL, TACC2, RLN1, LRFN3, THAP10, CD2, CCNH, CYLC2, PRR16,
RBMY1J, NTF3, OXR1, AKAP4, EMILIN2, NOL4, OR2B2, SPAG16, BMP15, CA10, IL5, SSX3, IFT54, SLC16A8, GDAP1L1, OR3A3, PRELID3A, CEMIP, CD200R1, LIMD2, HMX1, CDH9, DPP6, SPAG8, DNASE2,
GNAI2, HPSE2, ACTC1, PPIL6, THOC7, TMBIM4, TBX4, GAD1, GABRR2, DNAJC1, TRPS1, TRAIP, NPY4R2, NTRK2, MAP1S, PLA2G3, CDR2L

Gene set: CRCGN011_HEPG2_24H:C01
dimethoxane 39.6 um perturbation at 24 h in HEPG2 (Carcinogenome)
